Structural Classes Activating Foxa1 GSE123619 3
Homo sapiens, Enrichr library RNAseq Automatic GEO Signatures Human

Study: GSE123619
Set type: genes differentially expressed between conditions of a GEO RNA-seq study

Up-regulated or higher (250):
RP11-61L23.2, LDLRAD4, LYPD5, ASRGL1, CDH26, FAM110B, CCDC110, PEX26, DNAJB3P, APOA1, PCYT1B, PTPRZ1, TMEM120B, HMGA2, C11orf21, STEAP1B, ABCG2, PROC, BCAS1, CHRNB1, STXBP5, PALMD, FKBP5, CLDN8, RP11-314A20.1,
ST6GALNAC6, SIM1, CHRNA2, AEN, KCTD19, CRYAB, KRT18, MAP3K6, OR7E47P, NRG4, CACNA1B, ABCC11, CACNA1G, GABRA2, TSPAN3, KBTBD11, TSPAN32, DAB2IP, TKTL1, DMRTA1, GSTM3, P2RX7, ACER3, GNB4, ZPR1,
ST6GALNAC1, RHOF, ZNF652, STIM1, THSD1, ZBTB16, INPP5A, NRIP3, DISP2, CNIH2, UGT2B11, PHGR1, SEMA3E, GTF2A1, TCN2, DPYSL4, SLC31A2, TMEM200B, TBX19, IGF2, RELL1, ASCC1, NECAB3, CHRM3, ISG20,
RORC, XKR7, MARCHF11, BASP1, SIK3, IKZF3, FAM217B, KITLG, SCUBE2, CTNNBIP1, ACSL1, TNKS2, ATP1B1, DNMBP, VSTM2A, NTN4, LAMA3, P2RY1, RAB3A, PCDHAC2, ZDHHC11, CELF4, LURAP1, LAT2, LONRF3,
ATP7B, LIFR, TPPP3, MROH2A, UST, LRRC36, FEV, NAA50, GRIK3, RP11-133K1.1, TSPAN1, CDHR1, TAOK3, NDRG4, SMARCA1, TMEM18, MGAT4A, ITPRID2, SEPTIN9, TMEM62, FHOD1, AC139712.2, NFIX, CACNB4, RAPGEF5,
ADGRB3, PTGER4, STPG3, SYNE3, OBSL1, ATP6V1A, SAT1, LILRB3, LRRC74BNL, PPP1R1C, SNTG2, INF2, KRT7, KANSL1L, CDC14A, SCNN1A, ARHGEF38, SFT2D2, TIRAP, MMP15, ST6GALNAC2, TMPRSS11F, KRTAP5-11, ST3GAL5, RUFY3,
KCNN4, KRT8, SYCP2, AHR, SLITRK1, KRT89P, NDNF, ACADL, NNMT, SMPD3, ENG, GINS3, TBPL1, ANKRD34A, MPP3, QSOX1, MYO5A, H2BC21, CEMIP, GPRIN3, ANKRD22, DNAJC6, PPP1R3D, PBX3, UGT1A3,
VEGFC, GPC6, POMGNT1, PITX2, MBNL2, PCDHB5, APOA5, C1GALT1, ARRB2, UNC79, PLPP2, SOWAHA, HEPH, IFI30, NXPH1, UGT1A1, TMEM179, LGR4, BCAN, ERBB4, KIAA0513, KCNC4, CHD5, EPHX1, MAFK,
ALDH1A1, SPOCK2, ZBTB8B, H4C9, HOXA10, ABCC3, CD163L1, SGK1, ALDH3B1, TLN2, TCEAL5, SPRY3, KRT86, TFCP2L1, MS4A8, PTPRN2, GPAT3, PLCB2, UGT1A2P, CFAP263, OTX1, TENT5B, CRISPLD1, RHOBTB2, BIRC2,
HCN1, ABCC2, GPR161, CACHD1, P2RX6, POLR3GL, GPR143, BIRC3, PEBP4, MEIS1, SBSN, CUX2, MXRA7, UGT1A6, ESRRG, SPRY4, TRPM5, MEIS2, PHF21B, CAND2, AHNAK, PRKAA2, ECE1, CTNNA2, BTAF1

Down-regulated or lower (250):
TUBB2B, KRT19, AOX1, PSPH, ARTN, ALB, USP51, B4GALNT4, RPL10, LGR5, SCCPDH, AMIGO2, MT1E, RPS12, FAM50A, SLITRK6, MDK, PRKX, INAVA, NDN, CFHR3, TMEM43, CNTNAP3, ST3GAL1, CD24,
MARCKSL1, PLTP, AKR1C1, GALNT8, TMTC1, KIF12, FGFR1, CD9, C2orf72, ZNF385B, GRHL2, CLCN5, PTPRB, TMED6, MSRA, AFAP1, HLA-E, RPL12, EHF, ZNF618, CACNA2D1, ZNF503, GJB1, ARMCX6, OR11H7,
ACSM3, RHOBTB3, ADI1, TRPS1, ALDH7A1, PRNP, ASB9, TPT1, TTC9, IL1R1, FERMT1, NT5E, ADRA2A, GRTP1, KLHDC7A, LAMB3, LRP2, GPR27, RPL14, CYP4V2, EEF1D, FSTL1, EFNA4, HSPB6, DAAM2,
NEURL1, KLKP1, GRIN3A, BDH1, STX6, ADGRB1, RIMS3, IP6K1, LRRN2, SLC7A5, LARS1, DNAJA4, EIF1, NID1, ILDR2, CNTN4, C3orf80, PTPRR, SLC16A14, IFFO2, VIL1, PON1, MFAP3L, XPC, SLC46A3,
DCTD, MAP4, SMCO4, AADAT, TSPAN8, SERPINH1, PAQR7, PCED1B, DHRS3, HTATIP2, RPSA, FSCN1, THBS1, PIGA, MRAS, TP53I11, MID1IP1, CAT, TMEM158, ZBTB42, BCL3, ACAA2, CALCB, CD44, RPL7AP28,
KLK4, CSF1, ETS2, ARHGAP10, SLC3A2, PPP3CA, LRRC75A, ZNF197, EPCAM, GLUL, TRIB1, RPRD1A, ZFP36L1, CNN3, GJB2, ATCAY, FRMD6, SCLY, CDH7, ZSCAN10, NKX3-1, CDCP1, MMP11, CTNND2, BP-21201H5.1,
STC2, MYO6, C5, TACC1, FZD6, TEAD2, PCBP4, TBX3, GNPAT, ARHGEF4, SV2A, SYTL2, TMEM81, NHSL1, GRIK4, ELMO1, GSPT2, DDX53, SH3PXD2A, CMTM6, OAF, VRK2, NEIL2, NET1, GDNF,
RPS27, ASNS, COL4A2, ASIP, SIPA1L2, BEND7, AC136616.1, KHNYN, PAN2, ARL6IP6, PRAME, ASS1, PTPRE, HEBP2, IGF1, BCAT1, EVX1, GPR35, HOXC11, ADARB1, RAB20, INSC, CCDC66, ATP2B4, GNE,
SH3RF1, AMD1, AKR1E2, CLU, GABRE, MME, ZNF418, VHL, SH3BP4, UBP1, RGS16, IMPG1, PYCR1, ID2, RPS5, PARD3, DTX4, GBA3, HERPUD1, COL27A1, PMFBP1, ITPRIPL2, ZFAND5, HGF, VASH2,
RUFY1, DYNLT3, GNAI1, CYFIP2, NLRP1, BCHE, THEM4, IRF2BP2, EOMES, ABRACL, GEM, AC010091.1, VASH1, AKR1C3, RBM15B, ZNF827, RP11-402P6.15, MBD1, TST, PTBP3, DGAT2, RIPOR2, C2CD2, VWA1, ATF5
